# BRD-K88573743_A443654_LNCAP_3_h_0.04_um

Organism: Homo sapiens
Source: Harmonizome dataset LINCS L1000 CMAP Signatures of Differentially Expressed Genes for Small Molecules
Set type: small molecule perturbation
Association: gene-small molecule associations by differential expression of gene following small molecule perturbation
Measurement: gene expression by L1000 assay

Increased expression (52):
1060P11.3, AK4, APOD, CDKN1B, CLC, CYP1B1, DNAJC12, ENPP1, ENPP2, EPHA3, FABP7, FADS1, GABRP, GAPDH, GPM6A, GPM6B, GSTM3, HEY1, ID4, IL17RB, IL2RG, KCNN4, KHDC4, LRP4, LUM,
MAF, MAN2B1, MBNL2, MGP, MSMB, MT1F, MT1G, MT1M, MT1X, MYBPC1, NEFL, NES, NTRK2, PLCB1, PLCB4, PLPP3, POSTN, RSRP1, SCGB2A2, SLC5A6, SLIT2, SPOCK2, SYNM, TCN1, TNC,
TPSAB1, TPSB2

Decreased expression (18):
WSB1 LCN2 SCYL3 DHRS2 KLK10 PMAIP1 TRIB3 B3GNT2 DDIT4 CDH3 HACD3 RBM15B TBP UCP2 WFDC2 CD69 MAT2A TFPI2
